Organism: Mus musculus
Source: Enrichr library RummaGEO DrugPerturbations 2025
Set type: genes differentially expressed after treatment with a drug or compound
Resource: https://rummageo.com/

Up-regulated or higher (5):
- Cdh24 (cadherin-like 24)
- Klhl33 (kelch-like 33)
- Supt16 (SPT16, facilitates chromatin remodeling subunit)
- Thy1 (thymus cell antigen 1, theta)
- Trh (thyrotropin releasing hormone)

Set: GSE183323 1 V 0 CAFFEINE MOUSE
Study: GSE183323
